Gene set: CRCGN017_MCF10A.WT.HP_24H:I07
Species: Homo sapiens
Database: Harmonizome dataset Carcinogenome Chemical Perturbation Carcinogenicity Signatures
Description: roxarsone 99.3 um perturbation at 24 h in MCF10A.WT.HP (Carcinogenome)
Set type: small molecule perturbation
Association: gene-small molecule perturbation associations by differential expression of gene following small molecule perturbation
Measurement: gene expression by L1000 assay

Increased expression (12):
KLHL21, ABHD4, FGFR4, BID, CCNA1, ACAA1, PLEKHJ1, ACLY, ZNF318, RFX5, CENPE, MSRA

Decreased expression (10):
ADI1, CD320, OXA1L, RALGDS, PPP2R5E, EIF5, SNX7, MYLK, CORO1A, GDF15
